# sulfadimethoxine

Organism: Homo sapiens
Source: DSigDB
Evidence: expression signature from Connectivity Map microarrays

Down in HL60 cells (4):
- RCC1 (regulator of chromosome condensation 1)
- NCKAP1L (NCK associated protein 1 like)
- TAF15 (TATA-box binding protein associated factor 15)
- RAD23B (RAD23 nucleotide excision repair protein B)

Up in MCF7 cells (2):
- ZNF652 (zinc finger protein 652)
- GINS4 (GINS complex subunit 4)
